# CPC006 SNGM 6H-vx-680-10.0

Organism: Homo sapiens
Source: Enrichr library LINCS L1000 Chem Pert
Set type: genes differentially expressed after treatment with a drug or compound
Resource: https://clue.io/

Up-regulated or higher (58):
- AAGAB (alpha and gamma adaptin binding protein)
- AAK1 (AP2 associated kinase 1)
- ABR (ABR activator of RhoGEF and GTPase)
- ADRA1A (adrenoceptor alpha 1A)
- AMOT (angiomotin)
- ARID4B (AT-rich interaction domain 4B)
- ASB4 (ankyrin repeat and SOCS box containing 4)
- ASGR1 (asialoglycoprotein receptor 1)
- ASMTL (acetylserotonin O-methyltransferase like)
- ASRGL1 (asparaginase and isoaspartyl peptidase 1)
- ATP6V0E1 (ATPase H+ transporting V0 subunit e1)
- BTG1 (BTG anti-proliferation factor 1)
- CBLL1 (Cbl proto-oncogene like 1)
- CEP104 (centrosomal protein 104)
- CLCN7 (Cl-/H+ antiporter 7)
- COX7A2 (cytochrome c oxidase subunit 7A2)
- CYP2W1 (cytochrome P450 family 2 subfamily W member 1)
- DIMT1 (DIM1 rRNA methyltransferase and ribosome maturation factor)
- DNMT1 (DNA methyltransferase 1)
- E2F1 (E2F transcription factor 1)
- EPS15 (epidermal growth factor receptor pathway substrate 15)
- EPS8 (EGFR pathway substrate 8, signaling adaptor)
- ERBB3 (erb-b2 receptor tyrosine kinase 3)
- ERLIN1 (ER lipid raft associated 1)
- ETV2 (ETS variant transcription factor 2)
- FGFR4 (fibroblast growth factor receptor 4)
- FZD9 (frizzled class receptor 9)
- GPLD1 (glycosylphosphatidylinositol specific phospholipase D1)
- IDUA (alpha-L-iduronidase)
- IGHM (immunoglobulin heavy constant mu)
- IL16 (interleukin 16)
- IL17RC (interleukin 17 receptor C)
- INTS9 (integrator complex subunit 9)
- ITPK1 (inositol-tetrakisphosphate 1-kinase)
- JMJD7 (jumonji domain containing 7)
- KAZALD1 (Kazal type serine peptidase inhibitor domain 1)
- MAP3K7 (mitogen-activated protein kinase kinase kinase 7)
- MPP3 (MAGUK p55 scaffold protein 3)
- MYC (MYC proto-oncogene, bHLH transcription factor)
- NCR1 (natural cytotoxicity triggering receptor 1)
- NPBWR2 (neuropeptides B and W receptor 2)
- NUP93 (nucleoporin 93)
- ODAD2 (outer dynein arm docking complex subunit 2)
- PGAM1 (phosphoglycerate mutase 1)
- PKP3 (plakophilin 3)
- PMP22 (peripheral myelin protein 22)
- PRPSAP2 (phosphoribosyl pyrophosphate synthetase associated protein 2)
- PTK2B (protein tyrosine kinase 2 beta)
- PTMA (prothymosin alpha)
- RPL18 (ribosomal protein L18)
- SFRP1 (secreted frizzled related protein 1)
- SLC3A2 (solute carrier family 3 member 2)
- ST3GAL6 (ST3 beta-galactoside alpha-2,3-sialyltransferase 6)
- TADA3 (transcriptional adaptor 3)
- TRIM13 (tripartite motif containing 13)
- WASF3 (WASP family member 3)
- XK (X-linked Kx blood group antigen, Kell and VPS13A binding protein)
- ZC2HC1C (zinc finger C2HC-type containing 1C)

Down-regulated or lower (88):
- ABCA5 (ATP binding cassette subfamily A member 5)
- ABCA6 (ATP binding cassette subfamily A member 6)
- ABCD2 (ATP binding cassette subfamily D member 2)
- ACTL7A (actin like 7A)
- ADAM3A (ADAM metallopeptidase domain 3A (pseudogene))
- ADCY2 (adenylate cyclase 2)
- AKR1B1 (aldo-keto reductase family 1 member B)
- ALDH3A2 (aldehyde dehydrogenase 3 family member A2)
- ALDH3B1 (aldehyde dehydrogenase 3 family member B1)
- ALX3 (ALX homeobox 3)
- AMDHD2 (amidohydrolase domain containing 2)
- ARF1 (ARF GTPase 1)
- ARHGAP33 (Rho GTPase activating protein 33)
- ARHGAP35 (Rho GTPase activating protein 35)
- ARL4A (ARF like GTPase 4A)
- ASPH (aspartate beta-hydroxylase)
- ATXN2L (ataxin 2 like)
- BHMT2 (betaine--homocysteine S-methyltransferase 2)
- C2 (complement C2)
- CA4 (carbonic anhydrase 4)
- CAPN10 (calpain 10)
- CARMIL1 (capping protein regulator and myosin 1 linker 1)
- CASP2 (caspase 2)
- CCL5 (C-C motif chemokine ligand 5)
- CCND1 (cyclin D1)
- CDK5R1 (cyclin dependent kinase 5 regulatory subunit 1)
- CENPS (centromere protein S)
- CEP83 (centrosomal protein 83)
- CHCHD7 (coiled-coil-helix-coiled-coil-helix domain containing 7)
- CHD8 (chromodomain helicase DNA binding protein 8)
- CHMP6 (charged multivesicular body protein 6)
- CLN8 (CLN8 transmembrane ER and ERGIC protein)
- COBLL1 (cordon-bleu WH2 repeat protein like 1)
- COPE (coat protein complex I subunit epsilon)
- CSTF1 (cleavage stimulation factor subunit 1)
- DERA (deoxyribose-phosphate aldolase)
- DICER1 (dicer 1, ribonuclease III)
- DKK3 (dickkopf Wnt signaling pathway inhibitor 3)
- DLGAP1 (DLG associated protein 1)
- DOCK9 (dedicator of cytokinesis 9)
- DRD1 (dopamine receptor D1)
- EHMT1 (euchromatic histone lysine methyltransferase 1)
- EIF2B3 (eukaryotic translation initiation factor 2B subunit gamma)
- EN2 (engrailed homeobox 2)
- EPHA7 (EPH receptor A7)
- FAM149B1 (family with sequence similarity 149 member B1)
- FKBP4 (FKBP prolyl isomerase 4)
- FMO2 (flavin containing dimethylaniline monoxygenase 2)
- FOXA2 (forkhead box A2)
- FOXO1 (forkhead box O1)
- GGTLC2 (gamma-glutamyltransferase light chain 2)
- GH1 (growth hormone 1)
- GRWD1 (glutamate rich WD repeat containing 1)
- HBB (hemoglobin subunit beta)
- HCN2 (hyperpolarization activated cyclic nucleotide gated potassium and sodium channel 2)
- HDAC6 (histone deacetylase 6)
- HLA-DMA (major histocompatibility complex, class II, DM alpha)
- HLA-DQB1 (major histocompatibility complex, class II, DQ beta 1)
- HOXB8 (homeobox B8)
- IDS (iduronate 2-sulfatase)
- ISL1 (ISL LIM homeobox 1)
- LINC01565 (long independently transcribed non-coding RNA 1565)
- MBOAT7 (membrane bound acylglycerophosphatidylinositol O-acyltransferase MBOAT7)
- MRPL19 (mitochondrial ribosomal protein L19)
- NPR2 (natriuretic peptide receptor 2)
- RAD9A (RAD9 checkpoint clamp component A)
- RADX (RPA1 related single stranded DNA binding protein, X-linked)
- RUVBL1 (RuvB like AAA ATPase 1)
- SH3BP5 (SH3 domain binding protein 5)
- SLC37A4 (solute carrier family 37 member 4)
- SMNDC1 (survival motor neuron domain containing 1)
- SNX13 (sorting nexin 13)
- SPP1 (secreted phosphoprotein 1)
- STXBP1 (syntaxin binding protein 1)
- TCERG1 (transcription elongation regulator 1)
- TDRD3 (tudor domain containing 3)
- TRIB1 (tribbles pseudokinase 1)
- WNT6 (Wnt family member 6)
- ZNF10 (zinc finger protein 10)
- ZNF646 (zinc finger protein 646)
- ZNF783 (zinc finger protein 783)
- ZNF787 (zinc finger protein 787)
- ZNF79 (zinc finger protein 79)
- ZNHIT2 (zinc finger HIT-type containing 2)
- ZNHIT3 (zinc finger HIT-type containing 3)
- ZNHIT6 (zinc finger HIT-type containing 6)
- ZSCAN12 (zinc finger and SCAN domain containing 12)
- ZSCAN18 (zinc finger and SCAN domain containing 18)
